Organism: Mus musculus
Source: Enrichr library RNAseq Automatic GEO Signatures Mouse
Set type: genes differentially expressed between conditions of a GEO RNA-seq study

Up-regulated or higher (250):
4933415A04Rik, Abcc2, Ackr3, Adgrg2, Ak4, Akap5, Akap6, Alox5, Ank2, Ankef1, Anxa8, Aqp11, Por, Asic2, Aspn, Astn1, Atp1b1, Atp5mc1, AW146154, AW209491, Ca2, Cacna1e, Cacna1g, Camta1, Casr,
Ccdc112, Ccdc125, Ccdc3, Ccnf, Cd24a, Cdc37l1, Cdkn1c, Cds1, Cgnl1, Clu, Col12a1, Col4a5, Col4a6, Colgalt2, Corin, Crip1, Crip2, Crispld1, Cyba, D930020B18Rik, Dab1, Dcdc2a, Dgkq, Dnah8, Dvl2,
Dynll1, Dynlt1f, Ece1, Ecm2, Edn3, Egfr, Elovl7, Enpp1, Enpp2, Hlf, Ezr, Fam167a, Fat3, Fdx1, Flt1, Fndc5, Galnt15, Gata3, Gdf6, Gdpd1, Glo1, Glo1-ps, Glt8d2, Gm10097, GM10721,
Gm11914, Gm14300, Gm14325, Gm18422, GM20390, GM21962, GM21967, Gm26920, Gm27029, Gm3355, Gm4787, Gm6542, Gm6793, Gng13, Grin2a, Gsdmd, Hcn1, Hcn4, Hif3a, Hmgb3, Ibsp, Il11ra1, Inpp1, Rif1, Itih5,
Jam2, Kazald1, Kcna6, Kcnd3, Kcnn3, Kcnq4, Kif26a, Kirrel3, Klhl23, L3hypdh, Larp7, Lgi3, Liat1, Lonrf1, Lpar1, Lrrc1, Lrrc75b, Luc7l2, Manba, Map1b, Map3k1, Mapk10, Mbtd1, Mdn1, Med12l,
Megf10, Met, Metrnl, Mgll, Mid1, Mmachc, Mocs2, Mospd2, Mphosph8, Mtrr, Mttp, Myb, Myrf, Noc3l, Nol8, Npas3, Nptx1, Npy4r, Nrxn3, Nxf2, Oaz1, Ogfrl1, Or10h5, Otof, P2ry1,
Pamr1, Pappa2, Pcdh15, Pctp, Pik3r3, Pinx1, Pirt, Pkdcc, Plce1, Polr2h, Ppm1l, Ppp1r2-ps2, Prdm11, Prg4, Pstk, Ptgis, Ptprt, Ptprz1, Pycr2, Ralgps2, Rasgrf1, Rgs5, Rhou, Rhox4d, Rnf152,
Rpain, Rrad, Rsad1, Scg3, Sclt1, Scn3b, Scpep1, Scx, Senp8, Sfxn4, Sgca, Sgcg, Shank1, Shisa6, Slc1a4, Slc24a4, Slc25a38, Slc25a47, Slc8a2, Slfn9, Smco4, Smlr1, Smox, Sms, Sncaip,
Acat2, Sp6, Spc24, Spr, Srd5a1, Srek1ip1, Ssc5d, St3gal6, St6galnac2, St6galnac5, St8sia6, Stat4, Stox1, Taf15, Tagap1, Tanc1, Tardbp, Tceal3, Tceal6, Tex15, Tfam, Thbd, Thbs3, Timm8a1, Tlr5,
Tmem177, Tmem267, Tnfaip8l3, Tnn, Tppp, Tppp3, Trim45, Tshz2, Tspan18, Ubash3b, Uchl5, Usp50, Wdr12, Wdr45b, Wif1, Wnt9a, Ypel2, Zbtb7c, Zcchc9, Zcrb1, Zfp174, Zfp326, Zfp365, Zfp667, Zmat1

Down-regulated or lower (250):
Adgra1, Stard10, Col2a1, Ddit4l, Sema3e, Daam1, Syndig1, Cntfr, Ptgs2, Grem1, Nrp2, Flrt3, Fam124a, Aldh1a2, Abca8a, Rps13-ps2, Dapk1, C1s1, Agtr2, Rnf150, Eif5al3-ps, Dnah11, Inhba, H6pd, Col15a1,
Shisal1, Xaf1, Rab32, Slc16a7, Dpep1, Slit3, Itga8, S100a4, Nr3c2, Smoc1, Sgk1, AW551984, Adamts12, Stmn4, Sprn, Ppp1r1a, Epha2, Ptpn5, Or51e2, Ephb2, Parp3, Scube3, Glis3, Cdh13, Irf2bpl,
Cyb5r3, Fgf12, Col18a1, D430041D05Rik, Or51e1, Adcy8, Vgll3, Tspan7, Hspg2, Igfbp3, Ociad2, Dpt, Plaat3, Inmt, Rab23, Pitpnm3, Actc1, Pak1, Fabp7, C1ra, Tmem100, Igfbp5, Asap1, Aff1, Crispld2,
Cavin3, Trp53i11, Podn, Cthrc1, Sbspon, Zswim4, Creb3l1, Gria3, Lrrc32, Serpinb8, Slc44a5, C1qtnf7, Sfrp1, Gap43, Srxn1, Col7a1, Dmpk, Ptgs1, Frem2, Slc6a6, Fn1, Htra3, Camk1d, Fbln2, Slc6a17,
Susd5, Itgb3, Osmr, Sfxn1, Pcolce2, Pianp, Stc1, Myo1d, Slc6a8, Plp2, Cit, Epb41l3, Pltp, Pmepa1, Mmp19, Ildr2, Angpt1, Plaat1, Acan, Gas7, Slit2, Axl, Rin1, Gpr176, Osr2,
Rap1gap2, Man2b2, Itgbl1, Hspb6, Akap12, Sod3, Map6, Apbb2, Tgm2, Sfrp2, Tnfrsf23, Zxda, Mtus1, Bltp3b, Ntrk3, Ecm1, Npas2, Fxyd5, Pgm5, AI464131, Clca3a2, Slc2a4, Coro6, Itga5, Hspb7,
Tshz3, Aoc3, Fgf18, Chodl, S1pr3, Gpx3, Dcn, Sdk1, Fmo2, Pi15, Tor4a, Itgb5, Cblb, Sulf1, Cercam, Cdh6, S100a6, Plat, Dnm1, Ahnak2, Pcdhgc5, Dusp14, Ptn, Adgrd1, Plekho2,
Tnfaip6, St3gal1, Lrrc15, Npnt, Serpinf1, Apbb1ip, Hc, Stum, Scube1, Snx31, Negr1, Igf1, Icosl, Sfxn3, Scn1b, Crim1, Pcdh20, Sulf2, Lrrc8e, Prex2, Col23a1, Arrdc4, Zswim6, Arrdc3, Prxl2a,
Micall2, Cxcl12, Pcdha4, Nuak1, Cpeb2, Capg, Inpp5a, Lama4, Acsf2, Cd109, Inf2, Pde1b, Snai1, Tmem26, Chsy3, Optc, Fhod3, Tns1, Limch1, Nhsl2, Ltbp4, Cped1, Mylk4, Entpd2, Aebp1,
Fmn1, Nr1d1, Smoc2, Ar, Nipal1, Spsb1, Sesn2, Cntn4, Slc10a6, Lgr5, Slc24a3, Abca8b, Htr2a, Mims2, Epb41l1, Adamts1, Dock4, Arhgef19, C1qtnf3, Prss23, Xirp1, Lama1, Baiap2, Tmem252, Matn2

Gene set: Fra-2 Negatively Septation Myofibroblast GSE94857 1
Study: GSE94857
